Organism: Homo sapiens
Source: Enrichr library L1000 Kinase and GPCR Perturbations
Set type: genes differentially expressed after knockdown, knockout, mutation or overexpression of the named gene
Resource: https://clue.io/

Up-regulated or higher (300):
ABI3BP, ABL1, ADGRB1, ADISSP, ADPRH, ADRA1D, ADRB3, AGRP, AHCTF1, AHCYL2, ALDOC, ANGEL1, ANK2, AOC2, AP3B1, ARR3, ARSF, ART3, ASCL3, ASIC3, ASPSCR1, B4GALT4, BCORL1, BICRA, BLCAP,
BST1, BTBD7, BTG2, BTNL2, BTRC, CA5B, CA6, CACNA2D1, CADM1, CADM3, CANT1, CASP10, CBLB, CCL25, CDK13, CDK17, CDON, CEACAM4, CELA2B, CHAT, CHEK2, CHRM4, CIC, CLDN11, CLEC16A,
COG2, COQ8B, CPLX2, CPPED1, CSPG4, DBP, DCAF6, DCAF8, DEFA6, DENND2D, DHODH, DIO3, DLK2, DLX6, DNAAF8, DOCK6, DOCK9, DRICH1, DUSP21, DUSP7, DYNC1LI2, DYNC2H1, DZIP3, E4F1, EIF2AK1,
ELOB, ENTPD3, ENTPD7, EP300, EPHA3, FAM153A, FAM215A, FAM50A, FANCA, FAS, FES, FGF20, FGF8, FKBP14, FOXD3, FOXG1, FTL, GABRB3, GALR2, GAPDH, GBX1, GDPD3, GEM, GH2, GJB5,
GNPAT, GPATCH8, GPR39, GPR4, GRAMD4, GSDMB, GTF3C5, GUCA1B, GUF1, H4C7, HAUS7, HBZ, HCRTR1, HDLBP, HECTD4, HERC2P3, HES2, HLA-DOB, HNRNPAB, HOXC5, HPSE, HSF4, HTRA1, HUWE1, ID1,
IFNW1, IKZF2, IL11, IL3, INTS3, IPO7, IPO8, IQCE, IQSEC1, ITGA9, JCHAIN, KCNA1, KCNA3, KCNG1, KCNH4, KDM5A, KIR2DS4, KIR3DL1, KPNA4, KPNA6, KRT35, LAD1, LAMA1, LAS1L, LCP1,
LDHA, LIMD1, LIMS2, LIMS3, LINC00312, LOC100130331, LOC100131510, LOC728855, LOC92249, LOXL3, LSR, LYPD3, MAPK8IP3, MATCAP2, ME2, MELTF, METTL8, MICOS10P1, MID1, MKS1, MLN, MRPL11, MSH3, MTMR1, MYO7A,
MYOC, MYT1, NDST1, NDUFA8, NEURL1, NFRKB, NLRP1, NOTCH1, NOVA2, NPAP1, NPAS2, OCRL, ODAD2, OGFOD3, OPRD1, OR10J1, OR1E1, OR1F2P, OR2S2, PACC1, PAGE4, PCDHGA1, PDCD1, PDE6A, PDGFD,
PDPN, PHB1, PHGDH, PIK3R3, PIP4K2B, PIP5K1C, PITPNA, PITPNM1, PKNOX2, PLCB3, PLCD1, PLEKHA1, PLXNB2, PPME1, PRDM10, PRKAB2, PRL, PROZ, PSG1, PSG3, PTGIR, R3HDM4, RAP1GAP, RAPGEFL1, RDX,
REN, REPS2, RFX1, RFX3, RIN3, RIPOR1, RLBP1, RNPS1, RPL10, RPL13, RPL18, RPL24, RPS3A, SARDH, SATB1, SCAMP1, SEMA3G, SEMA4A, SERPINA3, SHH, SLC2A9, SLC6A13, SLCO2A1, SMAD7, SNCA,
SPAG1, SPAG4, SQSTM1, SSUH2, ST8SIA2, STAG2, STAP2, STAT5B, STEAP3, STEAP4, STK10, STK38, SUGP1, TACC2, TACSTD2, TBC1D17, TBC1D22A, TBX19, TESPA1, TFE3, TGM3, THAP9, TMEM143, TMEM40, TMPRSS5,
TNFRSF10C, TNFRSF4, TNNI3K, TNS4, TP63, TSR1, TTI1, UBAP2L, UBXN7, UNC45A, UNC5B, VPS41, WDR25, WDR45, XCR1, ZC3H12A, ZMAT4, ZNF205-AS1, ZNF221, ZNF280A, ZNF510, ZNF667, ZNF701, ZSCAN2, ZSCAN26

Down-regulated or lower (300):
AAK1, ABCA6, ACAT1, ACTR1B, ADAM2, ADAM30, ADCY10, ADGB, ADRA1B, AKAP5, ALKBH4, ALOX12B, ANKRD2, ANKRD36BP2, ANKRD7, ANXA9, AP5Z1, APH1B, APOBEC3G, ARID5A, ASIC1, ASMT, ATF6B, ATF7, ATP2B3,
BANP, BHMT2, BIN2, BOP1, BRDT, BUB1, C14ORF56, C1orf116, C2orf42, C2orf72, C3orf52, CACNB1, CAMK2A, CAPN11, CARD14, CASP8AP2, CCDC181, CCDC186, CCDC86, CCT8L2, CD28, CDC45, CDKL3, CDY1, CHD9,
CHRM2, CNGB3, CNTN6, CPSF1, CREB1, CRTAP, CRYBB2P1, CSN2, CYB5R3, CYBB, CYLC1, DCAF1, DDR1-DT, DEPDC1, DGCR6L, DHX16, DHX35, DLX4, DNAI1, DNAI2, DNPEP, DPYSL4, DSG2, DYRK1A, DYRK1B,
E2F1, EBP, EFS, ENAH, EPB41L4B, ETAA1, ETFB, EVI2B, EXOSC1, FANCE, FANCI, FASTKD2, FIP1L1, FNTB, FOXE1, FRMD4B, FUT5, GABRA6, GABRG3, GFI1, GIPR, GLB1, GNAT1, GNG13, GNGT1,
GOLGA5, GP6, GPAA1, GPN2, GPR135, GPR32, GPRIN2, GSDME, GSTT1, GVINP1, GYPE, H2AP, H4C6, HCG26, HLA-DRB4, HLCS, HNRNPA0, HPRT1, HRAS, HS3ST3B1, HTR7, ICMT, ID2B, IK, IL36A,
IL36RN, IL4, IL5, IQCC, IRS4, ITGB8, KCNA4, KCNV2, KIDINS220, KIF11, KIF24, KLK15, KLRF1, KRABD4, KRTAP1-3, KRTAP5-9, LAMA5, LBR, LCE2B, LDHAL6B, LILRA1, LINC00328, LINC00474, LINC00837, LOC145678,
LOC400084, LPAL2, LRCH1, LRCH4, LYRM2, MAGEB3, MAGOH2P, MAIP1, MAP1A, MAP2K6, MAP3K9, MAPKAPK5, MCF2L2, MDM2, MEG3, MIS18A, MKKS, MMP19, MORC1, MROH9, MRPS2, MSR1, MT1F, MYF5, MYF6,
MYL10, MYO7B, N4BP2L2-IT2, NAA11, NAALADL1, NDUFS7, NOL12, NOS3, NOSIP, NPAS1, NPHP1, NSA2, NT5DC2, NTAQ1, NUDCD3, OGG1, OLAH, OR1A2, OR2H2, OR7A10, OR7E19P, OSM, PAPOLG, PAQR5, PBOV1,
PCNA, PIAS1, PIGK, PIK3R4, PLCH1, PLEKHH3, POLD1, POM121L9P, PPEF2, PPIA, PPM1G, PPP1R3A, PPP4R2, PRAMEF11, PRKACG, PRKAG2, PRPF40A, PSG9, PSMC3, PTGER2, PUF60, RAE1, RBM26, RFC3, RNLS,
RNPEPL1, RPL32, RPS28, SART3, SCAF11, SDHB, SFSWAP, SGCD, SH2D1A, SIGLEC8, SLC25A21, SLC25A31, SLC30A10, SLC52A1, SLC6A20, SNTG2, SOCS3, SOX14, SP140, SPG21, SRD5A3, STAG1, SUCLG2, SUMO3, SUPT6H,
SUV39H1, SUZ12, TAAR5, TACR3, TAF1, TAF2, TAF5, TAS2R16, TBC1D29P, TCF25, TCP11, TCTN1, TEDAR, THAP4, THAP7, THNSL1, THOC5, THUMPD1, TIMELESS, TIMM8A, TLL2, TMEM214, TMEM231, TMEM238L, TMEM268,
TNP2, TPRKB, TRAFD1, TRAPPC14, TRMT112, TRMT61B, TRPM2, TSPOAP1, TSR3, TTC31, TULP1, TXNDC9, UCP3, UNC50, USP20, UTP14A, YPEL1, ZBTB43, ZMYM1, ZMYND10, ZNF142, ZNF234, ZNF442, ZNF492, ZSCAN12

Set: GPR123 knockdown 96h PC3
